Gene list: CPC004 PC3 6H-nsc 663284-10.0
Species: Homo sapiens
Database: Enrichr library LINCS L1000 Chem Pert
Set type: genes differentially expressed after treatment with a drug or compound
Resource: https://clue.io/

Up-regulated or higher (44):
- NUDT7 (nudix hydrolase 7)
- CCKAR (cholecystokinin A receptor)
- TSKU (tsukushi, small leucine rich proteoglycan)
- CRBN (cereblon)
- TMT1A (thiol methyltransferase 1A)
- AP2S1 (adaptor related protein complex 2 subunit sigma 1)
- CACNG4 (calcium voltage-gated channel auxiliary subunit gamma 4)
- UBQLN2 (ubiquilin 2)
- ARMC1 (armadillo repeat containing 1)
- GTF2E2 (general transcription factor IIE subunit 2)
- TM4SF1 (transmembrane 4 L six family member 1)
- GABBR2 (gamma-aminobutyric acid type B receptor subunit 2)
- LDB3 (LIM domain binding 3)
- OPRM1 (opioid receptor mu 1)
- PAGR1 (PAXIP1 associated glutamate rich protein 1)
- ARID5B (AT-rich interaction domain 5B)
- AZGP1P1 (AZGP1 pseudogene 1)
- CACNG5 (calcium voltage-gated channel auxiliary subunit gamma 5)
- C6orf62 (chromosome 6 open reading frame 62)
- CYP51A1 (cytochrome P450 family 51 subfamily A member 1)
- CCZ1 (CCZ1 vacuolar protein trafficking and biogenesis associated)
- FAM234B (family with sequence similarity 234 member B)
- XPNPEP2 (X-prolyl aminopeptidase 2)
- SMC1A (structural maintenance of chromosomes 1A)
- MTERF3 (mitochondrial transcription termination factor 3)
- LAMB4 (laminin subunit beta 4)
- APOE (apolipoprotein E)
- CMAS (cytidine monophosphate N-acetylneuraminic acid synthetase)
- UBE2C (ubiquitin conjugating enzyme E2 C)
- ADCY2 (adenylate cyclase 2)
- CARMIL1 (capping protein regulator and myosin 1 linker 1)
- ABCF2 (ATP binding cassette subfamily F member 2)
- DNAI2 (dynein axonemal intermediate chain 2)
- CCT8L2 (chaperonin containing TCP1 subunit 8 like 2)
- HDC (histidine decarboxylase)
- ARIH1 (ariadne RBR E3 ubiquitin protein ligase 1)
- ADRA1A (adrenoceptor alpha 1A)
- LAMC3 (laminin subunit gamma 3)
- SLC26A1 (solute carrier family 26 member 1)
- CRYGC (crystallin gamma C)
- CEP72 (centrosomal protein 72)
- ARL6IP4 (ARF like GTPase 6 interacting protein 4)
- IFNA2 (interferon alpha 2)
- IL16 (interleukin 16)

Down-regulated or lower (51):
DBI, AKR1C1, C3, ACAA1, CFAP68, ANKRA2, ACOT7, PSMC6, PHGDH, ATN1, CAMK2B, ZNF10, ZNF862, PRG4, EGFR, KDM5B, CCND3, DPYD, CD86, BHLHE40, ATXN7L1, ELAVL1, STK17A, LYRM1, HDLBP,
BTBD7, ZNF821, CAT, MELK, CTTN, APOOL, ACOX1, OXCT1, EML3, RFC2, DDX3X, AMACR, KXD1, HSD17B12, EVL, ATP2B3, ENOPH1, CACNB1, DPT, CENPC, ASF1B, ASB1, TRIB1, INO80B, PSMA7,
MAPKAPK2
